# BRD-A85587465_MDL 72222_VCAP_6.0_h_10.0_um

Organism: Homo sapiens
Source: Harmonizome dataset LINCS L1000 CMAP Signatures of Differentially Expressed Genes for Small Molecules
Set type: small molecule perturbation
Association: gene-small molecule associations by differential expression of gene following small molecule perturbation
Measurement: gene expression by L1000 assay

Increased expression (29):
ALOX5AP ANXA1 AQP4 BBOX1 CA3 CALR CD74 CITED2 CNN3 DLK1 DPYD EFEMP1 FBN2 FN1 G0S2 GATM HOMER3 HOPX IL32 LYZ NEB PLBD1 RGCC RGS2 SLN
THBS4 VIM XIST ZNF91

Decreased expression (34):
THAP11, GPX2, UBR7, UGDH, MTHFD2, SORD, DPYSL2, CANT1, SLC39A6, TSPAN13, 1060P11.3, CDKN1B, EIF1AY, USP9Y, MARCKS, TSPAN8, LGALS3BP, ETNK1, KDM5D, DDX3Y, GSN, TFF3, CDK4, PRR7, SLC27A2,
AQP3, STEAP1, CD81, SLC7A5, HACD2, NAAA, ALCAM, AGTR1, NPDC1
